# Bendamustine_NCI-H1573

Organism: Homo sapiens
Source: Harmonizome dataset Tahoe Therapeutics Tahoe 100M Perturbation Atlas
Set type: drug perturbation
Association: gene-drug perturbation associations by differential expression of gene following drug perturbation
Measurement: gene expression by RNA-seq

Bendamustine perturbation in NCI-H1573 cell line (Tahoe Therapeutics)

Increased expression (100):
ERO1A NAMPT TXNRD1 PGK1 SEMA4B ASPH ENO1 TOP1 SMAD3 HSPA5 THSD4 RNF145 FNDC3B ATP13A3 SOD2 RICTOR UVRAG MACF1 PTPRM CTNNA1 LAMC2 MYH9 KDM6A FAM13A NCKAP1
KDM3A KCNMA1 CYP24A1 ADAM17 PTMA HELZ ANKRD10 LDHA PUM2 ANKRD11 HOOK2 PCBP2 WAC CAPZA2 LRP1B GPAT3 USP9X ZC3H11A LAMB3 HSP90AB1 BZW1 ARRDC3 MATR3 HSP90AA1 KRT18
PPP2R2A PPP6R3 DHX15 ARL8B RBPJ HSP90B1 UBC TPT1 SLMAP CEACAM6 RASA2 SMURF1 GRAMD1B ARID2 ZFC3H1 TPD52 CDCP1 PTPRJ UBE2D3 CEMIP POTEF HNRNPU SLC38A1 KRT7 NBAS
ITGB1 ARFGEF2 HNRNPA2B1 HNRNPA3 NFAT5 AP1S3 EIF4A2 HSPA8 PTPN12 VOPP1 ABTB2 KANSL1 DENND4A RAD21 ANXA5 NPM1 PRRC2C PDIA6 NUP58 KMT2E MARK3 APP NIPBL PTBP2 DYRK1A

Decreased expression (100):
- EGFR (epidermal growth factor receptor)
- GAPDH (glyceraldehyde-3-phosphate dehydrogenase)
- GPRC5A (G protein-coupled receptor class C group 5 member A)
- EGR1 (early growth response 1)
- PHLDA1 (pleckstrin homology like domain family A member 1)
- NDRG1 (N-myc downstream regulated 1)
- CD55 (CD55 molecule (Cromer blood group))
- MT2A (metallothionein 2A)
- TMTC2 (transmembrane O-mannosyltransferase targeting cadherins 2)
- SEMA3C (semaphorin 3C)
- NABP1 (nucleic acid binding protein 1)
- ARIH1 (ariadne RBR E3 ubiquitin protein ligase 1)
- NSUN6 (NOP2/Sun RNA methyltransferase 6)
- BLZF1 (basic leucine zipper nuclear factor 1)
- PATJ (PATJ crumbs cell polarity complex component)
- ZBTB20 (zinc finger and BTB domain containing 20)
- DOCK5 (dedicator of cytokinesis 5)
- RABGEF1 (RAB guanine nucleotide exchange factor 1)
- INTS6 (integrator complex subunit 6)
- JMJD1C (jumonji domain containing 1C)
- NR4A1 (nuclear receptor subfamily 4 group A member 1)
- MYO1E (myosin IE)
- AGO2 (argonaute RISC catalytic component 2)
- P4HB (prolyl 4-hydroxylase subunit beta)
- TRAPPC9 (trafficking protein particle complex subunit 9)
- CCNL1 (cyclin L1)
- SYAP1 (synapse associated protein 1)
- NR4A3 (nuclear receptor subfamily 4 group A member 3)
- SRRM2 (serine/arginine repetitive matrix 2)
- PACS1 (phosphofurin acidic cluster sorting protein 1)
- AKAP9 (A-kinase anchoring protein 9)
- RAP2B (RAP2B, member of RAS oncogene family)
- DSCAM (DS cell adhesion molecule)
- EYA2 (EYA transcriptional coactivator and phosphatase 2)
- VMP1 (vacuole membrane protein 1)
- NBEAL1 (neurobeachin like 1)
- SEC31A (SEC31 homolog A, COPII component)
- MGAT4C (MGAT4 family member C)
- ELF3 (E74 like ETS transcription factor 3)
- NPC1 (NPC intracellular cholesterol transporter 1)
- PTPRD (protein tyrosine phosphatase receptor type D)
- LAMA4 (laminin subunit alpha 4)
- NR4A2 (nuclear receptor subfamily 4 group A member 2)
- ZSWIM6 (zinc finger SWIM-type containing 6)
- VCL (vinculin)
- GOLGB1 (golgin B1)
- AGAP1 (ArfGAP with GTPase domain, ankyrin repeat and PH domain 1)
- ABL2 (ABL proto-oncogene 2, non-receptor tyrosine kinase)
- RNF213 (ring finger protein 213)
- FZR1 (fizzy and cell division cycle 20 related 1)
- TJP1 (tight junction protein 1)
- ASH1L (ASH1 like histone lysine methyltransferase)
- MRPS6 (mitochondrial ribosomal protein S6)
- SLC9D1 (solute carrier family 9 member D1)
- BPTF (bromodomain PHD finger transcription factor)
- MKNK2 (MAPK interacting serine/threonine kinase 2)
- IGFBP3 (insulin like growth factor binding protein 3)
- EFNA5 (ephrin A5)
- SLC38A2 (solute carrier family 38 member 2)
- LGALS12 (galectin 12)
- MCL1 (MCL1 apoptosis regulator, BCL2 family member)
- ST14 (ST14 transmembrane serine protease matriptase)
- RAPGEF2 (Rap guanine nucleotide exchange factor 2)
- ACAP2 (ArfGAP with coiled-coil, ankyrin repeat and PH domains 2)
- MCTP1 (multiple C2 and transmembrane domain containing 1)
- ARF4 (ARF GTPase 4)
- ARL5B (ARF like GTPase 5B)
- ADAM32 (ADAM metallopeptidase domain 32)
- BAZ2A (bromodomain adjacent to zinc finger domain 2A)
- ITPKC (inositol-trisphosphate 3-kinase C)
- SCLT1 (sodium channel and clathrin linker 1)
- FAAH2 (fatty acid amide hydrolase 2)
- SHOC2 (SHOC2 leucine rich repeat scaffold protein)
- EXT1 (exostosin glycosyltransferase 1)
- CCSER1 (coiled-coil serine rich protein 1)
- EMP1 (epithelial membrane protein 1)
- HERC4 (HECT and RLD domain containing E3 ubiquitin protein ligase 4)
- OCLN (occludin)
- OXSR1 (oxidative stress responsive kinase 1)
- PER2 (period circadian regulator 2)
- MBD5 (methyl-CpG binding domain protein 5)
- CYSTM1 (cysteine rich transmembrane module containing 1)
- FAM177A1 (family with sequence similarity 177 member A1)
- PCNX4 (pecanex 4)
- RALGAPA2 (Ral GTPase activating protein catalytic subunit alpha 2)
- ATXN1 (ataxin 1)
- DYNC2I1 (dynein 2 intermediate chain 1)
- DAPP1 (dual adaptor of phosphotyrosine and 3-phosphoinositides 1)
- C6orf62 (chromosome 6 open reading frame 62)
- FAM193A (family with sequence similarity 193 member A)
- OFD1 (OFD1 centriole and centriolar satellite protein)
- TRIM56 (tripartite motif containing 56)
- SLC25A37 (solute carrier family 25 member 37)
- GPATCH2L (G-patch domain containing 2 like)
- STAT2 (signal transducer and activator of transcription 2)
- ENO2 (enolase 2)
- MYO9A (myosin IXA)
- TBL1X (transducin beta like 1 X-linked)
- TAOK1 (TAO kinase 1)
- ZBTB35 (zinc finger and BTB domain containing 35)
